GSE41203 2Vs8Wk ObeseDiabetic Mm Chip Islets
Homo sapiens, Enrichr library Diabetes Perturbations GEO 2022

Study: GSE41203
Set type: genes differentially expressed in disease samples or models against controls
Resource: https://appyters.maayanlab.cloud/#/Gene_Expression_T2D_Signatures

Up-regulated or higher (170):
ABHD18, ACAA2, ACOT1, ADAMTS1, ADGRL2, AGR2, AMMECR1, ARHGAP11A, ARMCX5, ASPM, ATF3, BEX4, BHLHE40, BORA, BTG2, BUB1, CCNA2, CCNB1, CCNE2, CD36, CDC20, CDCA5, CDK1, CDKN3, CENPH,
CENPK, CENPQ, CENPW, CEP192, CEP295, CEP55, CEP78, CFAP20, CHAD, CHD7, CHMP1A, CKS2, CNOT9, CSRNP1, CXCL2, DCTD, DDIAS, DDX19B, DRC8, DSCC1, DUSP1, E2F8, EGR1, EGR2, EGR4,
EID3, ELP4, ENKUR, ERRFI1, FGGY, FGL1, FOS, FOSB, GEM, GEN1, GINS1, GPC3, GSTM3, GTF3C3, HAUS1, HELLS, HIGD1A, HMGB2, HMGCS2, HMMR, IER2, IER3, IGF2, IMPDH2, ITM2A,
ITPA, JUN, JUNB, KIF11, KIF15, KIF20B, KIF23, KIT, KLF4, KLF6, KNSTRN, KRT20, LARP7, LGI1, LIN9, LIPT2, LMNB1, MAD2L1, MAFF, MARCKSL1, MBD4, MCM2, MCM4, MEST, MIDN,
MLF1, MMP2, MRPL45, MSH6, MTBP, NANOS1, NASP, NDC80, NFKBIZ, NIPA2, NNAT, NPAS4, NR4A1, NREP, NSDHL, NUF2, PDE4D, PDK4, PENK, PIPOX, PMF1, POFUT4, POLE, POLG2, PPP1R15A,
PRC1, PRIM1, PRR11, PTGES3L, PTGR1, PTTG1, RASD1, RASGEF1B, RBM3, RDM1, RHNO1, RHOB, RND3, RSPH4A, SACK1B, SERPINA6, SHCBP1, SKA1, SLC10A1, SLF1, SMNDC1, SOCS3, SRSF3, SSH2, STARD6,
TACC3, TAF1D, TCEANC2, TET1, TIPARP, TIPIN, TOP2A, TRA2B, TRIM13, TRIM32, TRIM59, TSPAN1, TSPAN6, TUBA1A, TUBA1C, UBE2C, UBLCP1, USP51, ZBTB10, ZFP36
